Gene set: BRD-K48654774_-666_MCF7_6.0_h_10.0_um
Species: Homo sapiens
Database: Harmonizome dataset LINCS L1000 CMAP Signatures of Differentially Expressed Genes for Small Molecules
Set type: small molecule perturbation
Association: gene-small molecule associations by differential expression of gene following small molecule perturbation
Measurement: gene expression by L1000 assay

Increased expression (60):
1060P11.3, AAMDC, ATP1B1, BBX, BIK, CAP2, CCNA1, CCNG2, CD47, CDKN1C, CLCN4, CLEC2B, CRISPLD2, CXCL8, DDX17, DHRS2, DUSP22, EVI2A, FOS, FOXO4, FSTL1, GLRX, GPM6A, GULP1, HSPA1A,
IFITM1, IL32, L1CAM, LCK, MARCHF6, MMD, NAMPT, OLFM4, PAM, PNMA2, PRKAR2B, PROM1, PSMB9, REEP1, S100P, SAT1, SDCBP, SELENOP, SKAP2, SLC26A2, SLC2A3, SOX9, SRPX, STOM, TAC1,
TFPI2, TMSB15A, TNFAIP6, TRAK2, TRIL, TXNDC9, TXNIP, VCAM1, WWC3, ZIC1

Decreased expression (33):
ATF5 C4BPA CADM1 CCL18 CD93 CDCA4 CDKN2A DNM1L ENPP2 EXOSC4 FGB FPGS GABPB1 GRWD1 H2BC8 KRT17 KRT7 LTF MAGEA12 MAGEA3 MAGEA6 MMP12 POSTN SERPINF1 SFRP1
SFTPA2 SFTPB SFTPC SFTPD SLC39A4 SRC THBS1 TLCD3A
